AGTR1 knockdown 96h A549
Homo sapiens, Enrichr library L1000 Kinase and GPCR Perturbations

Set type: genes differentially expressed after knockdown, knockout, mutation or overexpression of the named gene
Resource: https://clue.io/

Up-regulated or higher (300):
KCNK10, OR3A2, PVT1, PLXNB3, FOXG1, ARL6IP4, GFI1B, SACS, TLE6, DUSP9, HABP4, TEF, PRMT1, PHF14, CST4, ZNF446, IMP4, ZNF407, SLC7A4, IL15, SAA3P, PLA2G4A, TRIP11, MAPK8IP2, DIS3,
FETUB, A4GNT, ZCCHC2, PMFBP1, PKD2L2, U2AF1, ZNF668, SAMD4B, RUNX2, ANGPTL8, ATRAID, TXNRD2, ZNF771, POLG, DUX4L8, CDK13, TRPM1, SCARB1, MTRF1L, LOC400084, SQSTM1, ERN1, TMPRSS5, LTB4R2, TBC1D29P,
LRRC3, EXTL1, DRICH1, MYH15, NXPH3, LINC01711, MPHOSPH9, DAP3, SLC12A4, SSH3, EML2, GNL3, LATS1, GBX2, HRH2, ZNF79, SOX13, AVPR2, PPIAL4A, POM121L2, RGS6, LCN1, LOC100294145, TSPO2, RNPS1,
RGN, WNT4, MORC4, SNAPC5, CCDC57, NFE2L1, TRIM27, SSTR5, UBTD1, H4C13, L3MBTL1, LILRB5, ATXN2, CLSTN3, ALPI, SCAND2P, H4C2, TYMP, ARHGAP11A, WIF1, MYCNOS, VPS9D1, IBSP, TCP1, PKNOX1,
CAMKK2, FLT3LG, NFYA, KCNG1, DGCR5, SLC7A9, TTYH1, TBR1, LPCAT3, MMP11, PRCP, DNAH17, CACNA1E, SLC38A3, ARSF, C6orf120, CLDN11, MAP3K4, FAM186A, RPS19, SYT12, GPR21, KDM4A, FAM8A1, NPR3,
MTRF1, GEMIN7, EEA1, OR2F1, COQ8A, TRMU, CACNA1B, OXCT2, COL6A1, ZNF444, CSF1, CORO2B, TXNIP, CCKAR, AGA, CTAGE11P, ZSCAN2, ARHGEF6, DOP1A, SLC6A9, PMS2P5, GPR75, LMX1B, B3GAT3, TPO,
ZBTB22, ZNF214, AMH, SLC22A13, ADAMTS13, RPS3A, GP6, SAMD14, PWP2, OSBPL7, REM1, MAT2A, PIK3R1, NHEJ1, RTF1, C2orf42, SIGLEC8, RAP1GAP2, GPR137, STK39, SLC9A2, SCN1A, TONSL, CHRNA4, UBQLN4,
GUK1, PQBP1, CYFIP2, SGSM3, PDGFD, ARSD, ADAM29, AGAP2, SRD5A3, ZBTB1, PRDM8, PDE1C, STC2, LOXL3, ZBTB18, UBE4A, ADPRM, ZXDB, DNAJC15, EFNB1, REX1BD, CSF3, SHH, KIAA0586, LIN37,
ZMYM1, MMP27, SLC36A1, SVEP1, ETFDH, HOXD12, FBXW10B, PCDHA10, DOCK5, ATP6AP2, ZNF217, MST1, CXCR5, VRTN, GPR173, NAGLU, NFYC, CCR3, ZNF701, HES2, KRT3, CCL1, LOC729164, C19orf73, SYNC,
LYRM1, MIEF1, HNF4A, SVIL, CDC42EP2, IFNA6, DCAF13, HSD17B11, GCGR, ZNF711, CBARP, CHML, HNF1A, CNOT8, DCAKD, ZXDC, GAS8-AS1, ZSCAN5A, VGLL1, DAXX, NUS1P3, DOT1L, CCDC88A, PSG1, FOXJ3,
POP7, MLLT3, CRAT, PCBD1, SMG7-AS1, NR4A1, FLJ13224, TAOK2, ITPKA, VAV2, FBXO22, ADARB1, STARD3, SIX5, TOM1, CDKL5, PREB, HHIPL2, LOC100288594, ZNF749, ARHGEF11, MKRN3, H6PD, CHSY1, RNF144A,
LCOR, LOC100129361, SLC22A7, DGKZ, NEU3, FLJ20712, ZNF500, KCNJ5, MAPK14, FSHR, H2AC4, KANK1, KRT8, TNXB, SSTR3, HR44, CA10, C14ORF56, MAU2, RPL27, SMARCA4, TRAP1, GPR68, DHX34, MRPL18

Down-regulated or lower (300):
DRP2 CUL2 ITGAM PUF60 PLOD1 VASP LGALS14 FGF2 NUDT18 ING1 POU3F1 NPLOC4 RAB5C COPS3 HIC1 HAS2 CDK3 OR52A1 OPRK1 PLA2G3 EPX TOR1AIP1 FASTKD2 SLC37A4 ANO2
XIST RABGGTB APIP KLK10 ANP32A MYO6 UBOX5 CRCP GPR32 NAIP HMOX2 IPO5 MAGOH GGT1 KCMF1 OR1A1 MCM5 ERAL1 NPAS3 TM9SF3 METTL1 PSMB5 MAD2L1BP DMWD COX11
CENPA ATP6V0A4 ACR CMTM6 MYOZ3 EDIL3 DNAJC16 LRRC40 ANXA1 IHH ARFGAP2 CRYZL1 CSN2 ERP44 CLPP MRPL13 N4BP2L1 TSSC4 ESRP1 HIPK3 RAB3B AKAP6 XPO4 SLC15A3 SYNGR3
KIF20B LRRC15 SPRYD7 SUMO1 ZNF506 CTNNA3 ARHGAP19 HSPA8 NCAPG2 NDUFV2 TMEM222 CLOCK KAT5 BLMH CYLC1 APOBEC2 RALGPS1 TUBA3C JAG2 NIT2 RAB22A CADPS MIS18A KLF8 MAP3K1
RPL26 DDHD2 ZNF692 HS3ST1 EML3 RASSF8 EXOC3 EMC8 INSRR ATR TLL1 ADAM19 INSIG1 CUL5 RALGAPA1 SPDEF BIN3 PSMD12 IDH3B H2BC21 ZNF337 MIF HNRNPL F11R ARHGEF16
PLPPR3 USP7 CAPN2 OTUD3 OVOL2 ATG101 RAB2A RPN2 POLR2L NSG1 NIPSNAP1 PRAMEF11 IZUMO4 KLRG1 ZNF442 SRD5A1 WSB2 ARHGAP25 IL36G KPNA2 MAP2K3 KLHDC4 MLEC TPMT NOC3L
SRP19 SMC2 CD2AP PRKAA2 ZNF224 SLK DLG3 SETBP1 WASL SGPL1 SLC25A11 FUS MALT1 POLR1G TMEM176B SAE1 POLB IRGC LOC57399 CCT2 MED16 UCP1 TFDP2 HYDIN HAGH
PNMA2 PEX1 NKAPD1 BORCS6 HAUS5 CDC20 KIF14 ZNF76 EXOSC2 SIRT1 PEX13 POU5F1P4 UBA3 STYK1 CHUK TPT1 ADAP2 EXOC6B LAMA1 NAA16 PAFAH1B1 RERE C1orf159 OR12D2 FUBP3
DNAJC11 PDLIM7 LRRC61 CPE TRDN RARG WDR1 KSR1 MAP7D3 LINC01565 CDK6 SUV39H1 RPL32 GPATCH3 DRD2 CEP76 TRIP10 SCAPER ORC2 FAM66D HECW1 GGA2 ACTG1 RFC2 RRM1
HGH1 CASP6 ARRB1 LENEP NCLN HNRNPUL2 COX6B1 PIWIL2 EMC1 CD8A SLBP SOX30 ABCF2 SMC3 RPN1 RFPL1S ZNF609 MYOC BTK CATR1 CAMKV RXYLT1 ELAVL1 LOC399491 TXNRD1
AKAP11 CACTIN CCNP CASQ2 ST14 TLE4 RCC1L AKAP5 CORO7 DMD RBM14 TRIM36 CSNK1G2 NISCH P2RY10 CDK7 ADRB3 UAP1L1 LRRC37BP1 SPP2 PTPRG POU3F4 BTC CFAP69 PTPN1
RRP15 NUP155 SPG21 POLR3F PAPOLA GPN1 LOC100131510 RORA OXR1 LINC00342 ADAM20 ZDHHC13 SET TERF1 GYS2 PDE1B VWA7 CLCC1 MICU2 MRPS34 ABCA3 AURKA RAD51B SLC16A5 CCDC86
